Gene list: CRCGN015_MCF10A_48H:K05
Species: Homo sapiens
Database: Harmonizome dataset Carcinogenome Chemical Perturbation Carcinogenicity Signatures
Description: dimethoxane 32.93 um perturbation at 48 h in MCF10A (Carcinogenome)
Set type: small molecule perturbation
Association: gene-small molecule perturbation associations by differential expression of gene following small molecule perturbation
Measurement: gene expression by L1000 assay

Increased expression (5):
- EAPP (E2F associated phosphoprotein)
- FBXL12 (F-box and leucine rich repeat protein 12)
- PSRC1 (proline and serine rich coiled-coil 1)
- CCDC92 (coiled-coil domain containing 92)
- DNMT3A (DNA methyltransferase 3 alpha)

Decreased expression (5):
- KRT14 (keratin 14)
- PLS1 (plastin 1)
- MLLT11 (MLLT11 transcription factor 7 cofactor)
- PSMD10 (proteasome 26S subunit, non-ATPase 10)
- CTNNAL1 (catenin alpha like 1)
